Organism: Homo sapiens
Source: Harmonizome dataset Tahoe Therapeutics Tahoe 100M Perturbation Atlas
Set type: drug perturbation
Association: gene-drug perturbation associations by differential expression of gene following drug perturbation
Measurement: gene expression by RNA-seq

Increased expression (100):
- TRIO (trio Rho guanine nucleotide exchange factor)
- COL6A3 (collagen type VI alpha 3 chain)
- CDH13 (cadherin 13)
- IGFBP3 (insulin like growth factor binding protein 3)
- EXT1 (exostosin glycosyltransferase 1)
- KCNMA1 (potassium calcium-activated channel subfamily M alpha 1)
- SPOCK1 (SPARC (osteonectin), cwcv and kazal like domains proteoglycan 1)
- VMP1 (vacuole membrane protein 1)
- NKAIN3 (sodium/potassium transporting ATPase interacting 3)
- PDE10A (phosphodiesterase 10A)
- RND3 (Rho family GTPase 3)
- JARID2 (jumonji and AT-rich interaction domain containing 2)
- HDAC9 (histone deacetylase 9)
- SLC5A3 (solute carrier family 5 member 3)
- MYH9 (myosin heavy chain 9)
- COL5A1 (collagen type V alpha 1 chain)
- VEGFA (vascular endothelial growth factor A)
- RERE (arginine-glutamic acid dipeptide repeats)
- XPO1 (exportin 1)
- POLR2A (RNA polymerase II subunit A)
- MAGI2 (membrane associated guanylate kinase, WW and PDZ domain containing 2)
- RNF150 (ring finger protein 150)
- COL6A1 (collagen type VI alpha 1 chain)
- UST (uronyl 2-sulfotransferase)
- FBXL7 (F-box and leucine rich repeat protein 7)
- PTK2 (protein tyrosine kinase 2)
- EGFR (epidermal growth factor receptor)
- FAT1 (FAT atypical cadherin 1)
- HIVEP2 (HIVEP zinc finger 2)
- IMMP2L (inner mitochondrial membrane peptidase subunit 2)
- NAV2 (neuron navigator 2)
- BRD2 (bromodomain containing 2)
- LHFPL2 (LHFPL tetraspan subfamily member 2)
- NOTCH2 (notch receptor 2)
- FNIP1 (folliculin interacting protein 1)
- DCBLD2 (discoidin, CUB and LCCL domain containing 2)
- INPP4B (inositol polyphosphate-4-phosphatase type II B)
- ADAM12 (ADAM metallopeptidase domain 12)
- INTS6 (integrator complex subunit 6)
- CMIP (c-Maf inducing protein)
- SHB (SH2 domain containing adaptor protein B)
- KHDRBS3 (KH RNA binding domain containing, signal transduction associated 3)
- ARRDC3 (arrestin domain containing 3)
- NALF1 (NALCN channel auxiliary factor 1)
- EEF1A1 (eukaryotic translation elongation factor 1 alpha 1)
- TNS1 (tensin 1)
- STARD13 (StAR related lipid transfer domain containing 13)
- JMJD1C (jumonji domain containing 1C)
- EXOC4 (exocyst complex component 4)
- DIPK2A (divergent protein kinase domain 2A)
- ANKRD33B (ankyrin repeat domain 33B)
- NEDD4L (NEDD4 like E3 ubiquitin protein ligase)
- DOCK5 (dedicator of cytokinesis 5)
- FMNL2 (formin like 2)
- ABL2 (ABL proto-oncogene 2, non-receptor tyrosine kinase)
- ITPR1 (inositol 1,4,5-trisphosphate receptor type 1)
- SQSTM1 (sequestosome 1)
- COL6A2 (collagen type VI alpha 2 chain)
- EFNA5 (ephrin A5)
- MSN (moesin)
- MAML2 (mastermind like transcriptional coactivator 2)
- SFPQ (splicing factor proline and glutamine rich)
- HMGA2 (high mobility group AT-hook 2)
- NFE2L1 (NFE2 like bZIP transcription factor 1)
- LPP (LIM domain containing preferred translocation partner in lipoma)
- GIPC2 (GIPC PDZ domain containing family member 2)
- YWHAG (tyrosine 3-monooxygenase/tryptophan 5-monooxygenase activation protein gamma)
- FARS2 (phenylalanyl-tRNA synthetase 2, mitochondrial)
- EIF4G2 (eukaryotic translation initiation factor 4 gamma 2)
- ANO10 (anoctamin 10)
- ANKH (ANKH inorganic pyrophosphate transport regulator)
- GLIS3 (GLIS family zinc finger 3)
- DPYSL2 (dihydropyrimidinase like 2)
- TBC1D5 (TBC1 domain family member 5)
- SAMD5 (sterile alpha motif domain containing 5)
- NEK10 (NIMA related kinase 10)
- ZMAT4 (zinc finger matrin-type 4)
- ARID1B (AT-rich interaction domain 1B)
- CAMK2D (calcium/calmodulin dependent protein kinase II delta)
- SAMD4A (sterile alpha motif domain containing 4A)
- SEPTIN9 (septin 9)
- MACF1 (microtubule actin crosslinking factor 1)
- HERC4 (HECT and RLD domain containing E3 ubiquitin protein ligase 4)
- SLIT2 (slit guidance ligand 2)
- NLRP1 (NLR family pyrin domain containing 1)
- EBF1 (EBF transcription factor 1)
- KIAA1549L (KIAA1549 like)
- WNK1 (WNK lysine deficient protein kinase 1)
- NHS (NHS actin remodeling regulator)
- ARHGAP6 (Rho GTPase activating protein 6)
- OGA (O-GlcNAcase)
- ARL15 (ARF like GTPase 15)
- DYNC1H1 (dynein cytoplasmic 1 heavy chain 1)
- RFX3 (regulatory factor X3)
- MAD1L1 (mitotic arrest deficient 1 like 1)
- WWTR1 (WW domain containing transcription regulator 1)
- MTHFD2L (methylenetetrahydrofolate dehydrogenase (NADP+ dependent) 2 like)
- ANXA1 (annexin A1)
- RUNX1 (RUNX family transcription factor 1)
- GPHN (gephyrin)

Decreased expression (100):
SERPINE1, MT2A, GAPDH, VIM, FN1, SPARC, COL1A1, TIMP3, HSPA5, TMSB10, INHBA, CD44, PSD3, ENO1, TM4SF1, COL1A2, IER3, MT1X, CXCL8, TFPI, STC1, UBC, LDHA, PABPC1, ADM,
DPYD, FTL, B2M, LOX, MARCKS, ACTG1, LMAN1, PTMA, ATP13A3, RPS8, CALR, TPM4, RPL11, SERPINE2, F3, TGFBI, TIMP1, LIMS1, CANX, HLA-B, HSP90AB1, HSP90B1, CALU, CALM1, TPT1,
RPL23, LTBP1, CAMTA1, PGK1, S100A6, PARP14, TMEM158, RBMS3, GOLGA4, RRBP1, IGFBP7, NAMPT, IL6, FNDC3B, RPL26, TAX1BP1, MTSS1, OSMR, CLIC4, NPM1, PTPRF, ARFGAP3, P4HA2, ANKRD12, PKM,
RPS27A, S100A9, UQCRB, TPI1, SBF2, ELL2, EIF1, PRELID2, RPL35A, RPS19, ALCAM, ERRFI1, RPS6, RPL34, LGALS1, SPAG9, RACK1, TOP2A, DPYSL3, RAD21, RPS3, BBX, RPL19, ARL4C, POSTN

Set: Selinexor _HS-578T
Selinexor perturbation in HS-578T cell line (Tahoe Therapeutics)
